# CPC006 HEPG2 6H-bo2 (inhibits rad51)-40.0

Organism: Homo sapiens
Source: Enrichr library LINCS L1000 Chem Pert
Set type: genes differentially expressed after treatment with a drug or compound
Resource: https://clue.io/

Up-regulated or higher (57):
- AASS (aminoadipate-semialdehyde synthase)
- ACTG1 (actin gamma 1)
- ADH5 (alcohol dehydrogenase 5 (class III), chi polypeptide)
- ANKRD12 (ankyrin repeat domain 12)
- APEH (acylaminoacyl-peptide hydrolase)
- ARID4A (AT-rich interaction domain 4A)
- ATRAID (all-trans retinoic acid induced differentiation factor)
- BATF (basic leucine zipper ATF-like transcription factor)
- C12orf43 (chromosome 12 open reading frame 43)
- C5 (complement C5)
- CALY (calcyon neuron specific vesicular protein)
- CBFA2T2 (CBFA2/RUNX1 partner transcriptional co-repressor 2)
- CD81 (CD81 molecule)
- CDHR1 (cadherin related family member 1)
- CLPX (caseinolytic mitochondrial matrix peptidase chaperone subunit X)
- DBH (dopamine beta-hydroxylase)
- DKFZP434A062 (uncharacterized LOC26102)
- DLGAP4 (DLG associated protein 4)
- DOCK6 (dedicator of cytokinesis 6)
- DSG2 (desmoglein 2)
- EP300 (EP300 lysine acetyltransferase)
- EPHA7 (EPH receptor A7)
- ERBIN (erbb2 interacting protein)
- ERLIN1 (ER lipid raft associated 1)
- FOXC2 (forkhead box C2)
- FPGS (folylpolyglutamate synthase)
- FRMPD1 (FERM and PDZ domain containing 1)
- HSP90B1 (heat shock protein 90 beta family member 1)
- HSPH1 (heat shock protein family H (Hsp110) member 1)
- IGF2BP2 (insulin like growth factor 2 mRNA binding protein 2)
- IGHM (immunoglobulin heavy constant mu)
- ITGB3 (integrin subunit beta 3)
- ITSN2 (intersectin 2)
- KCNF1 (potassium voltage-gated channel modifier subfamily F member 1)
- LHX1 (LIM homeobox 1)
- MELK (maternal embryonic leucine zipper kinase)
- MTMR2 (myotubularin related protein 2)
- NAXD (NAD(P)HX dehydratase)
- NPM1 (nucleophosmin 1)
- NPM3 (nucleophosmin/nucleoplasmin 3)
- NRG1 (neuregulin 1)
- PHGDH (phosphoglycerate dehydrogenase)
- PLSCR2 (phospholipid scramblase 2)
- PTK2B (protein tyrosine kinase 2 beta)
- PTMA (prothymosin alpha)
- RNASEH2A (ribonuclease H2 subunit A)
- SLC27A3 (solute carrier family 27 member 3)
- SLC5A6 (solute carrier family 5 member 6)
- SPINK2 (serine peptidase inhibitor Kazal type 2)
- SRC (SRC proto-oncogene, non-receptor tyrosine kinase)
- SYDE1 (synapse defective Rho GTPase activating protein 1)
- TGM2 (transglutaminase 2)
- UTP25 (UTP25 small subunit processome component)
- ZNF821 (zinc finger protein 821)
- ZNF83 (zinc finger protein 83)
- ZNF862 (zinc finger protein 862)
- ZRSR2 (zinc finger CCCH-type, RNA binding motif and serine/arginine rich 2)

Down-regulated or lower (41):
- ACRV1 (acrosomal vesicle protein 1)
- AGPAT5 (1-acylglycerol-3-phosphate O-acyltransferase 5)
- ALDH6A1 (aldehyde dehydrogenase 6 family member A1)
- APOBEC3A (apolipoprotein B mRNA editing enzyme catalytic subunit 3A)
- ARID1A (AT-rich interaction domain 1A)
- ASPH (aspartate beta-hydroxylase)
- ATF7IP (activating transcription factor 7 interacting protein)
- ATP4B (ATPase H+/K+ transporting subunit beta)
- ATP8B2 (ATPase phospholipid transporting 8B2)
- BAHD1 (bromo adjacent homology domain containing 1)
- BPIFA1 (BPI fold containing family A member 1)
- BZW1 (basic leucine zipper and W2 domains 1)
- CAV1 (caveolin 1)
- CCND3 (cyclin D3)
- CCNL2 (cyclin L2)
- CDC14B (cell division cycle 14B)
- CDK10 (cyclin dependent kinase 10)
- CLN3 (CLN3 lysosomal/endosomal transmembrane protein, battenin)
- CLPP (caseinolytic mitochondrial matrix peptidase proteolytic subunit)
- CNTNAP1 (contactin associated protein 1)
- CST6 (cystatin E/M)
- DPY19L1 (dpy-19 like C-mannosyltransferase 1)
- DUSP1 (dual specificity phosphatase 1)
- ECEL1 (endothelin converting enzyme like 1)
- EPB41L1 (erythrocyte membrane protein band 4.1 like 1)
- H4C4 (H4 clustered histone 4)
- KCNJ12 (potassium inwardly rectifying channel subfamily J member 12)
- LZTS1 (leucine zipper tumor suppressor 1)
- NRSN2 (neurensin 2)
- NRTN (neurturin)
- OR7C1 (olfactory receptor family 7 subfamily C member 1)
- PLA2G4A (phospholipase A2 group IVA)
- PPID (peptidylprolyl isomerase D)
- PPP2R5D (protein phosphatase 2 regulatory subunit B'delta)
- RRAGA (Ras related GTP binding A)
- TBC1D31 (TBC1 domain family member 31)
- TDRD3 (tudor domain containing 3)
- TIMM9 (translocase of inner mitochondrial membrane 9)
- TSPAN4 (tetraspanin 4)
- URI1 (URI1 prefoldin like chaperone)
- ZNF468 (zinc finger protein 468)
